Silenced gene: CYP27B1
Species: Homo sapiens
Database: CM4AI KOLF21J CRISPRi Gene Perturbation Atlas, Harmonizome

Up-regulated genes (233):
AIRIM, AKR7A3, ALDH3B1, ANAPC11, ANKRD2, AP4S1, APOBEC3H, APOL6, ARHGAP15, ARHGEF9, ATP13A4, ATP5MGL, BARX2, BGN, BNC1, BSND, C11orf16, C11orf96, C17orf113, C2orf78, CABP5, CARNS1, CCDC17, CCDC187, CCN5,
CD68, CD8A, CDH15, CDKN3, CEBPA, CELA1, CELA2B, CEP104, CES3, CFAP97D2, CFAP99, CFHR3, CHD3, CHI3L2, CHRNG, CIMIP7, CISH, CLASRP, CLDN34, CLEC4A, CLPSL2, CLUL1, COG3, CPHXL, CPHXL2,
CSGALNACT1, CSNK2A3, CST4, CWH43, CYP2B6, DAO, DCAF12L2, DGCR2, DGKE, DLK2, DNA2, DNAH12, DNAH7, DYDC1, EBF2, EBF3, EPHB3, ERGIC1, ESRP1, ETV7, FAM169A, FAM187B, FLI1, FMN1, FRS3,
GABRA6, GABRD, GDA, GDNF, GDPGP1, GLYATL1B, GNA14, GNGT2, GNRH1, GPR173, GPR20, GPR50, GRIP2, GSTA3, GSTT2, H2BK1, H4C13, HAO2, HSPB7, IBA57, IGFL3, IL17B, IL5, IPO9, IRX5,
ITGA10, ITGA8, ITGB2, ITGB7, ITIH2, JAK2, KCNA3, KCNG3, KLHDC8A, KPNA7, LARP1B, LCN15, LMOD2, LOXL4, LRG1, LRRC56, LRRK2, LYL1, LZIC, MAP3K19, MDFIC2, MEIS2, MFAP2, MFAP3, MGA,
MRAP, MROH5, MSC, MSTO1, MTMR1, MYL7, MYOT, MYOZ2, MYZAP, NANOGP8, NEU4, NEURL3, NFAM1, NIBAN3, NMUR1, NPAP1, NPAS4, NPB, NPHS1, NPIPB12, NPPA, NR2C2, NR4A3, NTSR1, NUDT4,
ODAD1, OR14A2, OR6B1, OVCH2, P2RX3, P2RX7, P2RY13, PADI4, PAK1, PASD1, PDE6A, PDZRN4, PEAK3, PFN4, POGLUT2, POTEI, PRB4, PRG4, PRMT5, PRSS1, RABEP2, REN, RHBDF1, RIPPLY2, RNF207,
RNF215, ROM1, RYR3, SCG2, SCGB3A1, SCN2B, SEC14L6, SFRP5, SFTPB, SFTPD, SH3TC2, SIRPB1, SLC15A5, SLC22A13, SLC25A2, SLC25A29, SLC38A8, SLX1B, SMC4, SMG6, SP100, SPAG6, SPINK14, SPINT2, SPNS3,
SPOCK2, STRC, STRIT1, SULT1A3, SULT2B1, TACR2, TAF9B, TAMALIN, TBL3, TBX20, TCP11L1, TEDC1, TFAP2E, TGM6, TMEM121, TMEM236, TMEM86A, TMOD4, TNFRSF19, TOR1AIP1, TPGS1, TTC16, TUBB4B, UGDH, WDR64,
ZACN, ZC2HC1B, ZFP2, ZMYM1, ZNF33A, ZNF556, ZNF705D, ZNF74
